Gene set: 9hr cyclosporine A
Species: Rattus norvegicus
Database: Enrichr library TG GATES 2020
Set type: genes differentially expressed in rat or human cells and tissues after a compound
Resource: https://toxico.nibiohn.go.jp/english/

Genes (332):
Eef1akmt2, Uso1, Vmac, Atxn7l1, Ptprn, Asns, Glcci1, Bmp8a, Il18, Irak1, Srp9, Serpinb1a, Iars1, Gart, LOC102547700, Vav2, Cilk1, Cyp26b1, Manba, Mvd, Txndc5, Stn1, Tmed3, Hspa5, Micu2,
Lpxn, Pik3c2g, C12h12orf76, Tmem258, Sync, Serp1, Cks1b, Dnajb11, Ednrb, Tspyl2, Pter, Rgs10, Hoga1, Ddx49, H1f0, Arhgap26, Atg13, Esrrg, LOC102546432, Poglut2, Bmf, Acss2, Deptor, Mthfr, Phgdh,
Mmp14, Lrrc59, Sdf2l1, Selenos, R3hdm2, Hspb8, Noct, Tcf25, RT1-Db1, Shf, Stt3a, Vldlr, Reep6, Plxnb1, Eif1ad, GM11575, Cnpy3, Masp2, Slc39a7, Tnfaip3, Hsd17b7, Entpd5, Tmed7, Tmem214, Scpep1,
Uba5, Edem2, Pex5l, Slc19a2, Prps2, Sptbn1, Eola1, Srp54a, C5h1orf122, Gmppb, Hsp90b1, Tars1, Pgm3, Il1a, Ccdc134, Smim24, Apbb2, P2ry2, Gosr2, Pycr2, Trib3, Pabpc1l2a, Golgb1, Hyou1, Spcs2,
Foxa3, Gpt2, Hars1, Erp44, Cdr2, RT1-Da, Yipf5, Slc35e1, Tcirg1, Osbpl11, Retreg3, Rtn4, Sec11a, Cd300c2, TMEM167, Npas2, Txlna, Fndc3a, Mgat2, Isg20, Zfp386, Gfra3, Ufl1, Atf4, Fkbp11,
Golph3l, Mfsd2a, Gstm7, Itgb5, Ero1b, Saraf, Ethe1, Slc3a2, Hddc2, Ptger3, Trabd, Lrp11, Cryzl1, Slc43a1, Nr0b2, Arih2, Stx5, Sbspon, Aqp7, Copa, Rnpc3, Prrc1, Swsap1, Omd, Tssc4,
Plaa, Ggct, Ranbp2, Amigo3, Anp32a, Cfd, Arcn1, Tmem106a, Lman1, Cldn10, Klhdc7a, Sec61a1, Aqp8, Rarres1, Atf6, Ssr2, Yipf2, Slc30a7, Gorab, Cxcl12, Psmb9, Tex264, Ssr1, Actmap, C1rl,
Sik3, Hcfc2, Armcx3, Iyd, Uba7, Pnkd, Plekhb1, Zyg11b, Scfd1, Tmem39a, Rrp12, Tbl1x, Abca1, Tfg, Akap7, Tceal8, Stac3, Chpt1, Psat1, Fam184a, Os9, Kdelr2, Gnat1, Srp68, Lpin2,
Ptgr1, Eipr1, Gucy1b2, Sh3bgrl, Tmed9, St6galnac4, Manf, Arf4, Fam3c, Arl1, Pla2g4a, LOC100911030, Ubxn4, Ift20, Cog3, Ube2j1, Ca5a, Mogs, Siglecf, Slc1a2, Cdk2ap2, Nans, Txndc16, Glyctk, Smim14,
Cgref1, Hyal3, Rad23a, Edem1, Hnrnph1, Zfpl1, Plvap, Papss1, Msh3, Tfrc, Sec24d, Ufm1, Sgsm3, Spic, Zfp143, Slc6a9, NAIP3, Carm1, Pdia4, C11h21orf91, Cavin3, Mrps18b, Ticam1, Cnpl, Bet1,
Dhcr7, Spink1, Fen1, Cd74, Copg1, Preb, Plekha1, Jpt2, Myo18a, LOC100910558, Accs, Tmem248, Gmppa, Grb7, Qpctl, Isyna1, Rint1, G6pc2, Ptpn21, Slc35b4, Rsrp1, Smpd2, Msmo1, Tasp1, Tcea3,
Bet1l, Pelo, Dnajb9, Ssr3, Ostn, Tmbim7, Creld2, LOC100910424, Nars1, Dcun1d2, Il1b, Asph, Eef2k, Ccdc127, Plpp5, Rbm39, Rtp3, Alg12, Calr, Cant1, Cyp8b1, Pde4b, Nucb2, Sec22b, Lin7a,
Hspa13, Tstd3, Fmo5, Cnksr3, Lrp3, Slc35b1, Elapor1, Flvcr2, Arfgap3, Rnf125, Sec23b, Bhlha15, Tfpi, Nudcd1, Srp19, Lsm8, Pmvk, Ica1, Arfgap1, Uggt1, Lilra5, Gsap, RT1-Ba, CGCT, Aldh5a1,
Wdfy1, Tsc22d4, Exph5, Zfp467, Zc3h8, Mpi, Calu
